Perturbed factor: TET1 (DataSet_03_320)
Species: Homo sapiens
Database: KnockTF
Method: differential expression after knockdown or knockout of a transcription factor or cofactor; direction is not given

Most changed genes, in the source's order (500):
FTL, EEF1G, RPS2, AHCY, MORF4L2, TUBA1C, EEF1A1, AURKB, PGD, RPS9, GPX4, MRPS35, COL4A1, MRPS27, STIP1, LOC644936, RHOU, COPZ1, GMPS, COLGALT1, IGFBP6, TPI1, USP5, HMOX1, RNASEK,
GPX2, TRMT112, WFDC21P, TMED2, EMP3, SND1, KPNA2, PHB2, TRIM28, DUSP5, RPS3, TUBA1A, SURF4, GDF15, IGFBP3, SUPT5H, UTP4, RIC8A, CLPTM1, MRPL12, DYNC1H1, LSM4, PKM, SCARB1, GTF3C5,
DNAJB1, CXCL5, MYEOV, EIF4B, CLINT1, PPP1R14B, LOC347376, SRXN1, PRPF8, BCAP31, RUVBL2, ALPK2, CDC42BPB, EPAS1, CNN3, CTXN1, EIF5A, TESC, S100A16, KDELR1, NUP160, TXNRD1, TOMM22, TK1, GRAMD1A,
PTGES, KRTCAP2, FSCN1, LY6E, RAB13, BCAT2, FLNB, ACTN4, SNF8, UBB, DDX23, PRMT5, SLN, PRPF31, LTBR, SHISA5, CYBA, CLIC1, CYB561A3, MYDGF, NPLOC4, NDUFA1, ANXA5, BANF1, TMED9,
FLII, PRPS1, MCM5, LIG1, IPO9, CCDC97, MRPL23, HDGF, JAK1, KAT2A, IPO4, ACIN1, IER3, FSTL3, COL5A1, MRPL41, SIVA1, MRPS2, TKT, EIF3B, PGAM1, ARHGDIA, GLIPR2, TUFM, TECR,
TMUB1, TMEM132A, HOXC8, GNPTG, HECTD1, NAA38, PTMA, SLC2A3, APRT, NDUFB7, PCMTD1, GAPDH, CCDC86, PTGES3, RPL39L, FIS1, NDRG1, GATB, MBOAT7, TOP6BL, ISOC2, ENKD1, HSPA1B, TMBIM6, TUBB,
GABRA5, RPS11, SLC20A1, GTF2H2B, NAXE, TMEM147, TTYH3, EIF3G, CLPTM1L, PIGT, RBM23, HSP90AB1, SLC7A5, CCDC92, CPSF1, P3H2, UBR4, EEF1D, TNFRSF1A, TOB1, RGS2, TPX2, LYRM7, MSN, EPHA2,
KRT19, ACP1, REXO4, DCBLD1, FERMT2, RPL24, CFAP119, CLUH, SNRPA, INHBB, NDUFA11, HNRNPUL2, MT1F, AHSA1, EVL, PGRMC2, TIMM8B, CNIH1, APEH, RRP12, PRMT1, ABCA3, NCKAP1, TMEM44, GIP,
TAGLN2, EIF4H, GPR137, NABP2, GADD45B, SLC1A5, SNHG6, ITGA5, CDH2, MRPS5, ACTA2, ACTMAP, LAGE3, INPP4B, ID3, LOC648740, SACK1D, SNORA67, TRNP1, MAN1B1, RAI14, DHX32, BYSL, EGLN1, UBE2G1,
NDUFS7, RPS19BP1, GOT2, RP9, MED14, GPI, MRPL54, SNORA12, CCT3, GOLPH3, CAPNS1, SF3A3, COL7A1, CHCHD10, NINJ1, MAD2L2, PSMA6, DDX21, HSPA8, COMMD1, EIF3I, POLR2A, MAP3K11, HOXB7, HNRNPK,
TMEM138, CERS2, POLRMT, HNRNPAB, RHOB, RAB8B, JPT1, LONP1, CEACAM6, AATF, PABPN1, TMEM9, CAPN2, KAT8, CHD9, TUBB4B, DHCR7, SLC39A1, VPS36, ODC1, LTBP2, PRDX5, CTTN, LRFN3, NAT14,
SLC30A7, ALOX5AP, PCNX1, RPS5, EIF4A1, GPKOW, JAM3, HSD17B10, PGAM4, ERGIC3, KLHL36, KHSRP, CYP1B1, GLIPR1, MLF2, SLC52A2, TRAP1, NFE2L2, TNPO2, ZBTB20, MGST3, LARP7, CST3, YME1L1, HIF1A,
RNH1, XRCC5, G6PD, RRAS, AP2S1, PRSS23, POLR2L, DIAPH1, SERPINH1, YTHDF2, SDCBP, ACKR3, PRPS2, AXL, RPS14, LSM7, NICN1, SLC4A2, VAMP3, ZNF672, ADPGK, ZNF827, SIGMAR1, TUBA4A, NAMPT,
HMGCS1, TYMSOS, NUP214, EXOSC5, TMEM248, GPD1L, ASCC2, FASTKD4, LEPROT, PMPCA, PPP1R14A, RAB32, PPP2R2A, STC1, ANTKMT, TRPC4AP, CANT1, GFPT2, ZNF532, PHF5A, CD320, MRPL24, TMEM216, C19orf33, ANXA4,
MOB3A, PRNP, NANOS3, TAF2, NME1-NME2, SSNA1, NDUFV1, COX6B1, ZFP90, RNASET2, SCD, EBP, TIMCCP1, C5, SNHG5, CBX6, MLEC, RANBP1, TBL2, C1orf174, SKIDA1, KBTBD11, GRWD1, RPL12, GLMP,
PYCR2, ASB1, RPL28, MSTO1, FEM1A, EEF2, HDAC3, PTPN1, STARD7, CDCA8, COMMD10, GALNT18, AP1M1, GSK3B, KRT7, HARS1, CAMLG, ATP1A1, ITGB1, VKORC1L1, NPEPL1, TSPAN3, ATP2A2, SLC35A4, STAT2,
PGLS, EPB41L4A-AS1, NNMT, C11orf48, RPL14, UBC, MEX3B, ITPK1, BRI3, MIR503HG, BMP6, PLEKHA8P1, DYNLT3, SERPINE1, TTC31, CYRIB, CAD, MFGE8, FAM219B, AUTS2, PPRC1, KLF5, LRFN4, MTMR4, CLASP1,
APEX2, COX19, POLR3GL, SLC2A1, GTF2F1, LOC728643, PSMD2, XAGE1B, ZNF512, ZNF410, PCED1B, MBD3, NMD3, E4F1, TUFT1, CDT1, PAFAH1B1, RPS23, ZDHHC1, TRAPPC1, IDH3A, POLR3F, VARS2, ACAA1, LHFPL2,
RCL1, RHOC, WDR77, USP34, XAGE1A, LPP, ENO1, CADM1, TUG1, CCDC93, SPACA6, MPRIP, HOXA5, EXOSC8, MCM3, SLC3A2, HSPA2, UBA2, TLCD5, USB1, POLR1G, RNY4, XBP1, C9orf78, SEC22A,
ATAD2, PSMC3, TOMM20, HNRNPM, ATOX1, EEIG2, DNAJC17, C5orf15, TFB1M, SNHG15, TM4SF1, RFTN1, PDXP, SPOCK1, PFKFB4, H3-3B, HOXC13, RHOT2, PRR14, CCDC28A, TMEM123, PSMB5, LOC439949, ADISSP, CGB1
